Set: BRD-K68174511_torin-2_MDAMB231_3_h_0.04_um
Species: Homo sapiens
Database: Harmonizome dataset LINCS L1000 CMAP Signatures of Differentially Expressed Genes for Small Molecules
Set type: small molecule perturbation
Association: gene-small molecule associations by differential expression of gene following small molecule perturbation
Measurement: gene expression by L1000 assay

Increased expression (66):
1060P11.3, ARL4C, BHMT2, BID, CCL20, CCL5, CCND2, CD8A, CDH1, CDKN1B, CELF2, COBL, COQ8A, DDX3Y, DENND2D, DHRS2, EGFL6, EIF1AY, FGFR2, FGG, GDF15, GNLY, GZMA, GZMB, GZMH,
GZMK, HBB, HBP1, HOOK2, IGFBP1, IGHD, IGL, JCHAIN, KDM5D, KLHL9, KLRK1, KRT18, LCK, LGALS3, LGR5, MT1F, MT1G, MT1X, MTCL1, MTSS1, NKG7, PARP8, PLCB4, PLIN2, PRF1,
PTCH1, RPS4Y1, SEL1L3, SFRP1, SLC38A1, SPINT2, STC2, TFPI, TGIF1, TPSAB1, TPSB2, TSC22D1, TSPAN13, TXNIP, USP9Y, VNN1

Decreased expression (37):
- COL3A1 (collagen type III alpha 1 chain)
- FN1 (fibronectin 1)
- PUDP (pseudouridine 5'-phosphatase)
- EIF5A (eukaryotic translation initiation factor 5A)
- CEACAM6 (CEA cell adhesion molecule 6)
- COL6A3 (collagen type VI alpha 3 chain)
- SSBP2 (single stranded DNA binding protein 2)
- COL1A1 (collagen type I alpha 1 chain)
- REEP5 (receptor accessory protein 5)
- SMC1A (structural maintenance of chromosomes 1A)
- TPM4 (tropomyosin 4)
- CHL1 (cell adhesion molecule L1 like)
- BST2 (bone marrow stromal cell antigen 2)
- GJA1 (gap junction protein alpha 1)
- CYBRD1 (cytochrome b reductase 1)
- NPIPB3 (nuclear pore complex interacting protein family member B3)
- TNC (tenascin C)
- KDM6A (lysine demethylase 6A)
- EIF2S3 (eukaryotic translation initiation factor 2 subunit gamma)
- HOXB2 (homeobox B2)
- ATP8B1 (ATPase phospholipid transporting 8B1)
- ZNF652 (zinc finger protein 652)
- SMA4
- COL1A2 (collagen type I alpha 2 chain)
- CXCL8 (C-X-C motif chemokine ligand 8)
- EREG (epiregulin)
- C6orf62 (chromosome 6 open reading frame 62)
- TAGLN (transgelin)
- PNPLA4 (patatin like domain 4, phospholipase and triacylglycerol lipase)
- LAPTM4B (lysosomal protein transmembrane 4 beta)
- SERPINB3 (serpin family B member 3)
- EIF1AX (eukaryotic translation initiation factor 1A X-linked)
- DDX3X (DEAD-box helicase 3 X-linked)
- CCND1 (cyclin D1)
- CDC25A (cell division cycle 25A)
- IKZF1 (IKAROS family zinc finger 1)
- VCAN (versican)
